Organism: Mus musculus
Source: Enrichr library HDSigDB Mouse 2021
Set type: gene signatures collected for Huntington's disease research
Resource: https://www.hdinhd.org/

Genes (13):
Barhl2, Cartpt, Cd69, Cfap58, Cited1, Dgkk, Fezf1, Foxp2, Gabre, Ngb, Otp, Podnl1, Ttr

Set: Markers Of Cortico-Medial Group In Amygdala PMID22996553
Study: PMID:22996553
